Bendamustine_Hs 766T
Homo sapiens, Harmonizome dataset Tahoe Therapeutics Tahoe 100M Perturbation Atlas

Bendamustine perturbation in Hs 766T cell line (Tahoe Therapeutics)

Set type: drug perturbation
Association: gene-drug perturbation associations by differential expression of gene following drug perturbation
Measurement: gene expression by RNA-seq

Increased expression (100):
- MYOF (myoferlin)
- CEMIP (cell migration inducing hyaluronidase 1)
- NAMPT (nicotinamide phosphoribosyltransferase)
- TRIO (trio Rho guanine nucleotide exchange factor)
- OGA (O-GlcNAcase)
- MYH9 (myosin heavy chain 9)
- SULF1 (sulfatase 1)
- BCL2L1 (BCL2 like 1)
- ITGA6 (integrin subunit alpha 6)
- KDM3A (lysine demethylase 3A)
- NRG1 (neuregulin 1)
- FLNB (filamin B)
- MEF2A (myocyte enhancer factor 2A)
- HSD17B2 (hydroxysteroid 17-beta dehydrogenase 2)
- PLEC (plectin)
- RICTOR (RPTOR independent companion of MTOR complex 2)
- SEMA4B (semaphorin 4B)
- GPRC5A (G protein-coupled receptor class C group 5 member A)
- PLEKHA1 (pleckstrin homology domain containing A1)
- ANLN (anillin, actin binding protein)
- METTL15 (methyltransferase 15, mitochondrial 12S rRNA N4-cytidine)
- MYO10 (myosin X)
- EZR (ezrin)
- POTEF (POTE ankyrin domain family member F)
- PDK3 (pyruvate dehydrogenase kinase 3)
- HERC3 (HECT and RLD domain containing E3 ubiquitin protein ligase 3)
- ARFGEF2 (ARF guanine nucleotide exchange factor 2)
- PJA2 (praja ring finger ubiquitin ligase 2)
- PGK1 (phosphoglycerate kinase 1)
- LNPEP (leucyl and cystinyl aminopeptidase)
- CUL4B (cullin 4B)
- KDM6A (lysine demethylase 6A)
- PTPN13 (protein tyrosine phosphatase non-receptor type 13)
- PHLDB2 (pleckstrin homology like domain family B member 2)
- TNRC6A (trinucleotide repeat containing adaptor 6A)
- DIDO1 (death inducer-obliterator 1)
- ETS1 (ETS proto-oncogene 1, transcription factor)
- PARP4 (poly(ADP-ribose) polymerase family member 4)
- KLF7 (KLF transcription factor 7)
- ZNF292 (zinc finger protein 292)
- SMAD3 (SMAD family member 3)
- RBM39 (RNA binding motif protein 39)
- ANKRD33B (ankyrin repeat domain 33B)
- DCBLD2 (discoidin, CUB and LCCL domain containing 2)
- ITGB1 (integrin subunit beta 1)
- NR3C1 (nuclear receptor subfamily 3 group C member 1)
- HELZ (helicase with zinc finger)
- ARRDC3 (arrestin domain containing 3)
- KDM7A (lysine demethylase 7A)
- EHF (ETS homologous factor)
- KRT6A (keratin 6A)
- NBAS (NBAS subunit of NRZ tethering complex)
- SUCO (SUN domain containing ossification factor)
- RIN2 (Ras and Rab interactor 2)
- PRELID2 (PRELI domain containing 2)
- TNKS (tankyrase)
- CTNND1 (catenin delta 1)
- FAR1 (fatty acyl-CoA reductase 1)
- LGR4 (leucine rich repeat containing G protein-coupled receptor 4)
- MIER1 (MIER1 transcriptional regulator)
- MINDY2 (MINDY lysine 48 deubiquitinase 2)
- HYCC2 (hyccin PI4KA lipid kinase complex subunit 2)
- BRWD3 (bromodomain and WD repeat domain containing 3)
- KIAA1217 (KIAA1217)
- XPO1 (exportin 1)
- RLF (RLF zinc finger)
- YEATS2 (YEATS domain containing 2)
- FOXO1 (forkhead box O1)
- NEK7 (NIMA related kinase 7)
- SMG7 (SMG7 nonsense mediated mRNA decay factor)
- MARCHF6 (membrane associated ring-CH-type finger 6)
- SLC6A6 (solute carrier family 6 member 6)
- ANXA11 (annexin A11)
- PTPRJ (protein tyrosine phosphatase receptor type J)
- FHIP1A (FHF complex subunit HOOK interacting protein 1A)
- CKAP5 (cytoskeleton associated protein 5)
- MNAT1 (MNAT1 component of CDK activating kinase)
- GPCPD1 (glycerophosphocholine phosphodiesterase 1)
- MATR3 (matrin 3)
- TPX2 (TPX2 microtubule nucleation factor)
- ESYT2 (extended synaptotagmin 2)
- ANKH (ANKH inorganic pyrophosphate transport regulator)
- ALDH1A3 (aldehyde dehydrogenase 1 family member A3)
- ALDH3A1 (aldehyde dehydrogenase 3 family member A1)
- PPFIBP1 (PPFIB scaffold protein 1)
- LMAN1 (lectin, mannose binding 1)
- NUP58 (nucleoporin 58)
- CEP170 (centrosomal protein 170)
- USP3 (ubiquitin specific peptidase 3)
- DOCK5 (dedicator of cytokinesis 5)
- BMAL2 (basic helix-loop-helix ARNT like 2)
- TM9SF2 (transmembrane 9 superfamily member 2)
- CEP250 (centrosomal protein 250)
- CD47 (CD47 molecule)
- TNIP1 (TNFAIP3 interacting protein 1)
- ECT2 (epithelial cell transforming 2)
- SPATS2 (spermatogenesis associated serine rich 2)
- SLTM (SAFB like transcription modulator)
- BIRC2 (baculoviral IAP repeat containing 2)
- TMEM39A (transmembrane protein 39A)

Decreased expression (100):
CD55, TIMP3, PDLIM5, TMSB10, MT2A, IL1RAPL1, LMO7, PDE4D, DPYD, B2M, TPT1, HERC4, INTS6, KCNMA1, SLC35F3, RPS6, ALCAM, GAPDH, PSD3, PALM2AKAP2, RPS19, RASAL2, RPS8, RPLP2, RIGI,
PLS3, HSPG2, RABGAP1L, RPLP1, PTMA, NDRG1, HMGA2, RPS13, HLA-B, PALLD, ZSWIM6, RPL35A, RPS3, IFI6, EGR1, EFNA5, PODXL, RPL37, IFITM3, SQSTM1, RPS12, ZC3HAV1, PRSS23, RPS21, RPL37A,
LRRFIP1, IFITM1, RCOR1, RABGEF1, ANO1, RPL12, GBE1, GNB1, SCD, RALY, GNAS, LDHA, RPL30, RAB7A, SP100, ABL2, IFIT2, RPL34, RPS16, RPL11, AKAP13, HIVEP2, S100A9, PRRC2C, RPS24,
FTL, ABI3BP, BCAR3, TMSB4X, S100A11, BRIP1, CDK6, EIF2S2, JMJD1C, EGFR, CLIC4, RPL31, AGO2, HDAC9, WARS1, HIVEP3, KLF5, APLP2, MARCKS, S100A10, SULF2, IFI27, CDH11, RPS27, RPL23
